Decitabine_NCI-H2122
Homo sapiens, Harmonizome dataset Tahoe Therapeutics Tahoe 100M Perturbation Atlas

Decitabine perturbation in NCI-H2122 cell line (Tahoe Therapeutics)

Set type: drug perturbation
Association: gene-drug perturbation associations by differential expression of gene following drug perturbation
Measurement: gene expression by RNA-seq

Increased expression (100):
- HSP90B1 (heat shock protein 90 beta family member 1)
- GAPDH (glyceraldehyde-3-phosphate dehydrogenase)
- ERO1A (endoplasmic reticulum oxidoreductase 1 alpha)
- NDRG1 (N-myc downstream regulated 1)
- SERPINE1 (serpin family E member 1)
- FN1 (fibronectin 1)
- HSP90AB1 (heat shock protein 90 alpha family class B member 1)
- CDH13 (cadherin 13)
- LOC112694756 (uncharaterized LOC112694756)
- ATP2C2 (ATPase secretory pathway Ca2+ transporting 2)
- FAM13A (family with sequence similarity 13 member A)
- PDE10A (phosphodiesterase 10A)
- VIM (vimentin)
- PPIA (peptidylprolyl isomerase A)
- KYNU (kynureninase)
- SPAG9 (sperm associated antigen 9)
- FNDC3B (fibronectin type III domain containing 3B)
- P4HA1 (prolyl 4-hydroxylase subunit alpha 1)
- ERRFI1 (ERBB receptor feedback inhibitor 1)
- HOOK2 (hook microtubule tethering protein 2)
- TMSB4X (thymosin beta 4 X-linked)
- HSP90AA1 (heat shock protein 90 alpha family class A member 1)
- ITPRID2 (ITPR interacting domain containing 2)
- HELZ (helicase with zinc finger)
- BACE2 (beta-secretase 2)
- DST (dystonin)
- PDPK1 (3-phosphoinositide dependent protein kinase 1)
- RUNX1 (RUNX family transcription factor 1)
- LAMB3 (laminin subunit beta 3)
- P4HB (prolyl 4-hydroxylase subunit beta)
- SND1 (staphylococcal nuclease and tudor domain containing 1)
- STC1 (stanniocalcin 1)
- ESYT2 (extended synaptotagmin 2)
- MYOF (myoferlin)
- COL6A3 (collagen type VI alpha 3 chain)
- NKD1 (NKD inhibitor of Wnt signaling pathway 1)
- KCNMA1 (potassium calcium-activated channel subfamily M alpha 1)
- ARRDC3 (arrestin domain containing 3)
- BZW1 (basic leucine zipper and W2 domains 1)
- VAPA (VAMP associated protein A)
- AFF4 (ALF transcription elongation factor 4)
- AKAP9 (A-kinase anchoring protein 9)
- CANX (calnexin)
- ARHGAP5 (Rho GTPase activating protein 5)
- DYNC1H1 (dynein cytoplasmic 1 heavy chain 1)
- LOX (lysyl oxidase)
- HIVEP2 (HIVEP zinc finger 2)
- BNIP3L (BCL2 interacting protein 3 like)
- ELL2 (elongation factor for RNA polymerase II 2)
- MAP3K2 (mitogen-activated protein kinase kinase kinase 2)
- ADAM9 (ADAM metallopeptidase domain 9)
- ANO6 (anoctamin 6)
- MT2A (metallothionein 2A)
- HSPA5 (heat shock protein family A (Hsp70) member 5)
- GLS2 (glutaminase 2)
- SPIRE1 (spire type actin nucleation factor 1)
- DTNA (dystrobrevin alpha)
- KMT2C (lysine methyltransferase 2C)
- INHBA (inhibin subunit beta A)
- HILPDA (hypoxia inducible lipid droplet associated)
- ITGB1 (integrin subunit beta 1)
- NGLY1 (N-glycanase 1)
- GARS1 (glycyl-tRNA synthetase 1)
- TENT2 (terminal nucleotidyltransferase 2)
- PLOD2 (procollagen-lysine,2-oxoglutarate 5-dioxygenase 2)
- SOD2 (superoxide dismutase 2)
- USP3 (ubiquitin specific peptidase 3)
- ZNF292 (zinc finger protein 292)
- PDE4D (phosphodiesterase 4D)
- RORA (RAR related orphan receptor A)
- TMTC2 (transmembrane O-mannosyltransferase targeting cadherins 2)
- MYO10 (myosin X)
- PIAS1 (protein inhibitor of activated STAT 1)
- RPL3 (ribosomal protein L3)
- SDC4 (syndecan 4)
- COL8A1 (collagen type VIII alpha 1 chain)
- SMAD3 (SMAD family member 3)
- ERBIN (erbb2 interacting protein)
- CCNY (cyclin Y)
- KRT17 (keratin 17)
- COG5 (component of oligomeric golgi complex 5)
- XPO1 (exportin 1)
- ABL2 (ABL proto-oncogene 2, non-receptor tyrosine kinase)
- CELF1 (CUGBP Elav-like family member 1)
- MYH9 (myosin heavy chain 9)
- SMAP1 (small ArfGAP 1)
- ZFAND3 (zinc finger AN1-type containing 3)
- SPARC (secreted protein acidic and cysteine rich)
- JMJD1C (jumonji domain containing 1C)
- CD59 (CD59 molecule (CD59 blood group))
- PDIA4 (protein disulfide isomerase family A member 4)
- PDIA3 (protein disulfide isomerase family A member 3)
- POLR2A (RNA polymerase II subunit A)
- MMAB (metabolism of cobalamin associated B)
- HDLBP (high density lipoprotein binding protein)
- LIMCH1 (LIM and calponin homology domains 1)
- PTPRJ (protein tyrosine phosphatase receptor type J)
- PTPRM (protein tyrosine phosphatase receptor type M)
- RTN4 (reticulon 4)
- RBM39 (RNA binding motif protein 39)

Decreased expression (100):
- TPT1 (tumor protein, translationally-controlled 1)
- FTL (ferritin light chain)
- PITPNC1 (phosphatidylinositol transfer protein cytoplasmic 1)
- RPL19 (ribosomal protein L19)
- YWHAZ (tyrosine 3-monooxygenase/tryptophan 5-monooxygenase activation protein zeta)
- IGF2 (insulin like growth factor 2)
- C6orf132 (chromosome 6 open reading frame 132)
- SLC38A1 (solute carrier family 38 member 1)
- RPS8 (ribosomal protein S8)
- RPS21 (ribosomal protein S21)
- CEACAM6 (CEA cell adhesion molecule 6)
- MUC13 (mucin 13, cell surface associated)
- MMP1 (matrix metallopeptidase 1)
- RPL7A (ribosomal protein L7a)
- MED13L (mediator complex subunit 13L)
- IFIT2 (interferon induced protein with tetratricopeptide repeats 2)
- IER3 (immediate early response 3)
- ERC2 (ELKS/RAB6-interacting/CAST family member 2)
- TMSB10 (thymosin beta 10)
- RPL31 (ribosomal protein L31)
- NUP98 (nucleoporin 98 and 96 precursor)
- BBX (BBX high mobility group box domain containing)
- PTMA (prothymosin alpha)
- FAT1 (FAT atypical cadherin 1)
- IFI6 (interferon alpha inducible protein 6)
- RPL36 (ribosomal protein L36)
- FHIT (fragile histidine triad diadenosine triphosphatase)
- KRT8 (keratin 8)
- GCLC (glutamate-cysteine ligase catalytic subunit)
- SLC38A2 (solute carrier family 38 member 2)
- ZNFX1 (zinc finger NFX1-type containing 1)
- MSI2 (musashi RNA binding protein 2)
- IFIT3 (interferon induced protein with tetratricopeptide repeats 3)
- TSC22D1 (TSC22 domain family member 1)
- FOXP1 (forkhead box P1)
- MAP4K4 (mitogen-activated protein kinase kinase kinase kinase 4)
- NAV2 (neuron navigator 2)
- RPL15 (ribosomal protein L15)
- SLC2A3 (solute carrier family 2 member 3)
- DNM2 (dynamin 2)
- SERPINA1 (serpin family A member 1)
- RPLP1 (ribosomal protein lateral stalk subunit P1)
- ZEB1 (zinc finger E-box binding homeobox 1)
- ATP1B1 (ATPase Na+/K+ transporting subunit beta 1)
- RPS15 (ribosomal protein S15)
- DICER1 (dicer 1, ribonuclease III)
- ZFP36L1 (ZFP36 like 1 zinc finger CCCH-type)
- MAML2 (mastermind like transcriptional coactivator 2)
- STK24 (serine/threonine kinase 24)
- NSRP1 (nuclear speckle splicing regulatory protein 1)
- B2M (beta-2-microglobulin)
- TNRC6B (trinucleotide repeat containing adaptor 6B)
- RPL12 (ribosomal protein L12)
- SLTM (SAFB like transcription modulator)
- LMO7 (LIM domain 7)
- CRADD (CARD and death domain containing adaptor protein)
- HIPK2 (homeodomain interacting protein kinase 2)
- HMGB1 (high mobility group box 1)
- EPSTI1 (epithelial stromal interaction 1)
- ZBTB20 (zinc finger and BTB domain containing 20)
- GPBP1 (GC-rich promoter binding protein 1)
- ATP8B1 (ATPase phospholipid transporting 8B1)
- PGK1 (phosphoglycerate kinase 1)
- SYNE2 (spectrin repeat containing nuclear envelope protein 2)
- ARHGAP32 (Rho GTPase activating protein 32)
- RPS19 (ribosomal protein S19)
- SEMA3A (semaphorin 3A)
- SLC7A11 (solute carrier family 7 member 11)
- PKP4 (plakophilin 4)
- CAPZA1 (capping actin protein of muscle Z-line subunit alpha 1)
- ENO1 (enolase 1)
- FAM107B (family with sequence similarity 107 member B)
- RPS13 (ribosomal protein S13)
- ZSWIM6 (zinc finger SWIM-type containing 6)
- RPS11 (ribosomal protein S11)
- SCD (stearoyl-CoA desaturase)
- SNTB1 (syntrophin beta 1)
- CDC42BPA (CDC42 binding protein kinase alpha)
- RBM15 (RNA binding motif protein 15)
- SDK1 (sidekick cell adhesion molecule 1)
- METTL15 (methyltransferase 15, mitochondrial 12S rRNA N4-cytidine)
- RPL35A (ribosomal protein L35a)
- B4GALT5 (beta-1,4-galactosyltransferase 5)
- H3-3B (H3.3 histone B)
- NCOA3 (nuclear receptor coactivator 3)
- SRPK2 (SRSF protein kinase 2)
- CUX1 (cut like homeobox 1)
- CEACAM5 (CEA cell adhesion molecule 5)
- STAT1 (signal transducer and activator of transcription 1)
- RIOK3 (RIO kinase 3)
- TIMP1 (TIMP metallopeptidase inhibitor 1)
- RSRC1 (arginine and serine rich coiled-coil 1)
- MAP7 (microtubule associated protein 7)
- RBM25 (RNA binding motif protein 25)
- IFITM3 (interferon induced transmembrane protein 3)
- ASAP1 (ArfGAP with SH3 domain, ankyrin repeat and PH domain 1)
- SLC25A5 (solute carrier family 25 member 5)
- ETNK1 (ethanolamine kinase 1)
- VGF (VGF nerve growth factor inducible)
- HNRNPC (heterogeneous nuclear ribonucleoprotein C)
